Set: Repressing Oxidative Phosphorylation Rd GSE147778 1
Species: Mus musculus
Database: Enrichr library RNAseq Automatic GEO Signatures Mouse
Study: GSE147778
Set type: genes differentially expressed between conditions of a GEO RNA-seq study

Up-regulated or higher (250):
9030619P08Rik, A630073D07Rik, Aadac, Abca8a, Abcg5, Abcg8, AC132444.6, Acsm1, Acy1, Adam12, Afm, Afmid, AI182371, Aire, Akap17b, Akr1c14, Angpt1, Angptl8, Arhgap26, Arhgap6, Arl13b, Arl5b, BC025446, BC089597, Ca1,
Ca8, Camk4, Caps2, Casd1, Cdx4, Cela1, Cep152, Ces1c, Ces3b, Cfhr2, Chic1, Clec2d, Cnmd, Cntd1, Col20a1, Crebrf, Cwf19l1, Cwf19l2, Cyp1a2, Cyp2b10, Cyp2c29, Cyp2d40, Cyp2g1, Cyp3a44, Cyp4f14,
D130043K22Rik, Dbt, Dcdc2a, Dclk3, Dct, Dcun1d1, Dgat2, Dhrs7, Dio1, Dll1, Dmrta1, Ebp, Ebpl, Eola1, Erp44, Etaa1, Extl1, F7, Fbxl21, Fgd4, Fn3k, Fndc4, Fnip2, Foxq1, Fras1,
Gadd45a, Gcat, Ggcx, Gins1, Gm10277, Gm12693, Gm14760, Gm17132, Gm19089, Gm20708, GM21750, GM21962, Gm37102, Gm37515, Gm42669, Gm42785, Gm44715, Gm45038, Gm7206, Gm7463, Gna14, Gnat1, Gpr155, Gsta3, Gstt3,
Gypc, Haao, Hamp2, Hao1, Hes6, Hhip, Hibadh, Higd1a, Hjurp, Homer2, Hs3st3b1, Hsd17b2, Htra4, Idh1, Idi1-ps2, Il11ra1, Il13ra1, Il18, Ipmk, Kyat1, Lamc2, Leap2, Lgr4, Lifr, Lin7a,
Lrtm1, Lsm6, Magt1, Mlxipl, Mpv17l, Mroh2a, Mrpl1, Mup-ps13, Mup-ps16, Mup-ps18, Mup-ps21, Mup10, Mup11, Mup12, Mup13, Mup14, Mup16, Mup17, Mup18, Mup19, Mup2, Mup3, Mup15, Mup5, Mup6, Mup7,
Mup9, Nmi, N4bp2l1, Ndufaf6, Ngef, Nit2, Nlrp5-ps, Nrn1, Nrp1, Nxt2, Or2y7, P2ry4, Pank3, Paox, Pcmtd1, Pcmtd2, Pdcd4, Pdk1, Pecr, Pfkfb1, Phlda1, Pls3, Pm20d1, Pnisr, Polr3g,
Ppp4r4, Praf2, Prlr, Prodh, Prr16, Ptk6, Ptprd, Qdpr, Rab23, Rab38, Rab40b, Rbm33, Rgn, Scara3, Scfd1, Scnn1a, Sdc2, Serpina1c, Serpina3m, Slc13a2, Slc13a3, Slc19a2, Slc22a26, Slc22a27, Slc22a29,
Slc22a30, Mup1, Slc25a23, Slc29a1, Slc31a1, Slc33a1, Slc35a1, Slc3a1, Slc43a1, Smc3, Smim1, Sned1, Sntg2, Spcs3, Spry4, Sucnr1, Sult1b1, Sult1c2, Sult1d1, Sult5a1, Svip, Syde2, Tafa2, Tcp11l2, Tfdp2,
Tial1, Tiam2, Tigd2, Tk1, Tmem14c, Tnik, Tram1, Tspyl4, Ube2e1, Ufl1, Ugt2b1, Upp2, Wfdc21, Zfp120, Zfp275, Zfp773, Zfp825, Zfp873, Zfp937, Zfp943, Zfp946, Zfp97, Zfp976, Zfyve21

Down-regulated or lower (250):
Cbfa2t3, Hspa2, Serpine1, Myo1d, Mid1, Rad54b, Comtd1, Sqstm1, Ube2o, Scamp5, Cblc, Gm12350, Pvr, Dennd2b, Specc1, Spon2, Irak3, Impact, Igfbp1, Abcb4, Slc4a4, Gabrb3, Smarca4, Dst, Gm16867,
Ifi27l2b, Pou2f2, Il17rb, Fyb2, Isyna1, Spc25, Elovl5, B3galt6, BC029722, Tfe3, Chchd4, Tnfrsf12a, Gadd45g, Cc2d1b, Rhoc, Trpm4, Epha2, Htatip2, Anxa5, Colgalt1, Sbno2, Cox19, Unc45a, Cep170b, Rhod,
Desi2, Clstn3, Lnx2, Mmp14, Nectin2, Rhbdf1, Sik1, Ttc3, Zfhx2, Nup210, Usp6nl, Vwa3b, Lrg1, Synpo, 2010003K11Rik, Eif6, Ptprs, Neu3, Il4ra, Lacc1, Aoah, Eps8l2, Fam131c, Fez2, Gas2l1,
Chi3l1, Unc119b, Ap3d1, Themis, Gm20458, Scarb1, Rasgef1b, Tspo, Ptpn21, Tnfrsf1b, Rasd1, H2-D1, Nudt18, H2ax, Pgap6, Unc13b, Lrfn3, Dusp8, Pde4d, Rps12, Shtn1, Sesn2, Gm9923, Tuba8, Dact2,
Mtnr1a, Apoa4, Myo9b, Il22ra1, Otud7b, Ptpn23, Lmna, Gm20431, Map3k14, Sulf2, Unc5b, Tubb2a, Chpf, Irgq, Abhd2, Apoc2, Ppp4r1, Tnfaip3, Lrrn4, Cfap69, Aox1, Entpd5, Ywhag, Tm4sf4, Cdc34,
Mthfr, Ephx1, Acad12, Slc48a1, Blcap, Col5a3, Tpm2, Rpl30-ps9, Atg16l2, Tmem45b, Atxn10, Gtf2ird1, Serinc2, Plk3, Agap2, Insig2, Lrrc20, Gm15280, Grina, Plpp2, Tmbim1, Hmga1, Fbxo34, Mast2, Mrtfa,
Srd5a3, Fkbp1a, Slc52a2, Slc41a3, Syt12, Abcg2, Eif4g3, Rgl2, Corin, Ccdc122, Litaf, Dusp3, Nedd4l, Tmem98, Ranbp9, Mrap, Ube2v2, Bcl2l14, Alpl, Arl4d, Pkp1, Aen, Gm20605, Mknk2, Zfand2a,
Relb, Atp9a, Gm45140, Aldoa, Gpx4, Igsf11, Pawr, Anxa7, Csrp2, Aprt, Adamts14, Coq7, Pparg, Osbpl3, Gm12191, Camk2n2, Cdhr5, Rhbdf2, Degs1l, Hspa1b, Mapkapk2, Ttc39a, Il7r, Foxp4, Zfpm1,
Ermp1, Srxn1, Prune1, Hsd17b13, Enc1, Zfp750, Fermt1, Micu1, Tmem62, Cdkn1a, Myo1c, Defb1, Vars1, Slc12a4, Usp20, Jund, Fhdc1, Myrf, Unc119, Pip4k2c, Rpl14-ps1, Klhdc8b, Gal3st1, Sptan1, Gm11843,
Cebpd, Lbp, Apoc2l, Baiap2, Galk1, Nsf, RP24-560O24.2, Ugt1a9, Pglyrp2, Gpnmb, Bag3, Psap, Jun, Mvp, Samd4, Slc18a1, Ptp4a3, Hp, Klf3, Plbd2, Vps41, Pik3ap1, Dnajb1, Ccdc120, Adap1
